Gene list: CPC015 MCF7 6H-venlafaxine hcl-10.0
Species: Homo sapiens
Database: Enrichr library LINCS L1000 Chem Pert
Set type: genes differentially expressed after treatment with a drug or compound
Resource: https://clue.io/

Up-regulated or higher (21):
RPL18, SLC29A1, SRC, SSTR3, PLSCR2, RFPL2, WASHC3, CROCCP3, CPOX, PLXNA1, AQP1, EDA2R, PLXDC1, C5, SIKE1, BAIAP3, PPP1R14B, SLC22A1, AP1S1, SPINK2, BRD3OS

Down-regulated or lower (8):
AAK1, CCL5, COL4A3, DNTTIP2, EHMT1, EIF4B, EMC7, GOSR1
